# BRD-K32131036

Organism: Homo sapiens
Source: Harmonizome dataset LINCS L1000 CMAP Chemical Perturbation Consensus Signatures
Set type: small molecule perturbation
Association: gene-small molecule associations by differential expression of gene following small molecule perturbation
Measurement: gene expression by L1000 assay

Increased expression (204):
ERCC6L, ZNF518A, CHMP3, NAP1L2, ADNP2, CD2, WRN, FZD7, CHFR, UBE2D3, KRT13, MAPRE1, DDX6, HMGN2, COL2A1, LCK, BCL11B, CASC3, CCDC88C, DYRK1A, MPHOSPH10, GOLGA4, HAUS3, MORC3, ERLIN1,
GLUD1, NUP50, KLF11, TGDS, ZCCHC8, BTAF1, TRMT5, CHUK, UBR7, PIK3C2G, ZNF84, ACKR1, BIRC2, TAF5, ZMYM4, YTHDF3, PLK4, TATDN2, GCNT2, SOCS6, SALL1, HHIPL2, DHX29, DDI2, IRX5,
PIK3C3, MCM9, DBF4, PPP2R5A, E2F6, HNRNPM, DHX15, ZNF638, CA14, DOP1A, SOCS5, ACKR5, TBC1D1, THUMPD1, ZBTB5, PHF3, ARCN1, KIF4A, MFAP3, ZNF142, MAPK6, TAT, EDDM3A, PPP4R3B, SIRT1,
BLTP3B, USP21, KBTBD4, CAMP, MRPL49, COL6A3, LRAT, MTARC1, INTS12, SAGE1, STAG1, APOM, RAC1, FBXO7, CEBPD, SGMS1, ARSB, TENT4A, JMJD1C, HMG20A, PKP1, CD4, MBNL3, SNX6, RASA1,
CDC73, TTI2, UBP1, RIT1, ZNF442, CD3D, ZFP69B, KCMF1, GZMK, WDFY3, DUOX2, IMPACT, SSUH2, ALMS1, DEFA4, MMP3, ARHGAP19, LIN7C, DIO1, BBS9, UBE2D1, SELE, CD83, CNOT9, DDX1,
HMGN5, CCDC92, SF3B3, PLVAP, ATAD2B, WAPL, HMGCR, RIPOR2, EPHX2, CDR2, METTL4, SIRPG, NELL2, UAP1, SOX11, CCSER2, SLC25A16, FYB1, SBNO1, NAV3, NXF2, THBS4, SHQ1, RSBN1, CEMIP2,
CXCL9, IL10RA, IL1RN, CYP3A43, FBXO5, ATF2, PLAA, SLC25A3, TOR1AIP1, RAF1, SRF, H2AZ1, HMGB2, STK26, IMPA1, ZBTB14, BPI, AZGP1P1, PPP1R8, EGF, SERPINF1, KLHDC10, FSTL4, UBE2Z, RERGL,
PRKAB1, ALG6, PUS7L, HMGN3, ATP5F1A, USP1, CEACAM8, SEC24A, EP400, QRICH1, PCF11, RNF38, CENPE, SMC5, FOXN1, GPATCH3, ANKRD12, POLB, IL6ST, ELN, SYCP2, ZNF267, MIOS, MAGEL2, LRRC8B,
CHST10, DCAF8, ASB9, UBL3

Decreased expression (248):
FCHO1 KLK8 ADAM17 DENND3 MEGF8 ZNF224 ZNF205 RAPGEF3 PROCR SOX4 TNFSF14 SERGEF HTR1E CBLC ABCF2 GPR157 HMOX2 SLC34A2 RASSF7 CAMK1D PALMD ITGB4 KRT8 PPP5C AMIGO2
INPP5D CAPN5 CTTN POM121 KLK7 LAMTOR2 SIGMAR1 CELF3 NUP210 CACNB4 CDHR5 EXD3 PAFAH1B3 SLC6A4 RGCC HTR3A MPST BDH1 SLC6A11 ABHD11 KLHL28 CES3 INHBC CYB5B IFT57
NT5C DOK5 KCTD17 MEG3 GIPC1 IQSEC3 KRT83 NPIPB3 PADI3 EDN1 CLPP ETV6 P2RX5 JPT1 TTPAL IGSF9B TMEM40 GFM1 CCNJL PLAAT3 CYP11B2 SHARPIN ALPK1 ZNF665 ADGRF1
KLK6 NOD2 CNPY4 UNC93B1 ELAVL3 TUBBP5 INHBB CYBC1 SGCE TSHZ2 KLK10 DCTPP1 BICD1 MTCL2 BAX AGPS NPR1 TEX264 CDH22 SDK2 JAK3 FCRL2 MYRF RUFY2 EPB41L1
BAD ASRGL1 CRYBB2P1 KDM4B PRND GDF10 ZNF428 BAZ2A SLC35F6 ARL4D CORO2A RHOC PGM1 GTF2F1 PEX16 ZMYND8 TASL TRPV6 B3GNT3 CACNB3 PARD6A FDXR AQP8 PKD1L1-AS1 BBC3
RAC2 RAPGEF1 FKBP5 APH1A ZNF221 MGAT3 ADORA2B SCN3B CHODL LOXL1 SAMD14 FOXP3 SPON1 ENTPD6 UTRN TUBA8 EPS8L3 BHLHE41 MORN1 LY6E ZBTB44 LAMP5 FADS3 KCNJ5 SOX17
HOXD1 UEVLD SEMA3C SLC19A3 OSBPL3 PFDN6 DDA1 TNK2 PTK6 NAA10 EPN1 TARS2 ADCYAP1R1 DTX4 LIMK2 SLC16A3 IL20RA PRNP NOP14-AS1 CARD10 COG4 ADAM19 KLF4 FAM30A TRIP10
ZBED2 PLLP PDCD5 MRPS12 ITGB8 ELAVL1 UBE2H AAAS GLTP STK4 OTUB2 CDC37 NR2E1 PMAIP1 SYNGR2 KIFC3 AP1S1 ADGRG1 CALR HRAS PSD4 GABRE OPHN1 PPARD TBXA2R
TMEM160 TBX6 GCNT4 ABCG4 CSK CDX1 HSF2BP PRKCD COL8A1 XRCC1 GALNT6 DYRK1B RAB40B CSNK1G1 ARFIP2 ZNF706 POLH ARMC7 PMEPA1 OAS3 IL10RB LRFN3 PGS1 CYP17A1 CACNA1D
GNB1L TST NBR2 POF1B PIGZ KCNK15 CDR2L MAPK13 CTSZ ZNF696 SPINT1 TFEB TGM4 CDK5R2 DIP2A CAB39L SPN HOXC4 MAPK14 THEM6 BLMH PTGS1 CD70
